Organism: Homo sapiens
Source: Harmonizome dataset NIBR DRUG-seq U2OS MoA Box Gene Expression Profiles
Set type: drug perturbation
Association: gene-drug perturbation associations by differential expression of gene following drug perturbation
Measurement: gene expression by RNA-seq

Increased expression (1):
TIMM8B

Gene list: OB-44-HO47_0.1uM
Dose=0.1uM (Novartis)
